Organism: Homo sapiens
Source: KEA3, L1000FWD kinase drug targets library
Content: genes that change under drugs that target the kinase (L1000)

Genes (466):
A2M AADAC AAK1 ABCA8 ABCG2 ABL1 ACOT7 ACTC1 ACTG2 ADAMTS1 ADD3 ADGRE5 ADH1C ADM AGT AHNAK AKR7A2 ALAS1 ALDH1A1 ALDH1A3 ALDH2 ALDOB ALOX15B ANGPT1 ANKRD36B
ANPEP ANXA3 ANXA4 APEX1 APOB APOC1 APOC3 AQP1 ARF4 ARHGAP22 ARL4A ASNS ATF3 ATP2A3 ATP6V0E1 AZGP1 B3GNT2 BAALC BANK1 BAZ2B BEX3 BGN BHLHE41 BLVRB BMAL2
BRD2 BST2 BTBD3 BTK C2CD5 C3 C4BPB C6 CALM1 CALR CAMK2N1 CAPN2 CASP2 CAST CAV1 CCDC86 CCN2 CCNG2 CCR2 CD177 CD1A CD1B CD1E CD27 CD9
CDC25A CDC42 CDH1 CDH11 CDK4 CDKN1A CDKN1B CEACAM6 CFD CFH CFHR4 CHI3L1 CHSY1 CIAO3 CKS2 CLEC2B CLIC4 CLU CMAHP CNN1 COBLL1 COL10A1 COL1A1 COMP COPS7A
COQ8A COX17 CPQ CREB3L2 CREM CSRP2 CSTA CTDSP2 CTDSPL CTNNB1 CTSE CTSH CTSK CTSZ CXADR CXCL11 CXCL12 CXCL8 CYP2A6 CYP2C9 CYP2E1 CYP3A4 CYP3A5 CYP3A7 DACH1
DAPK1 DCK DDIT4 DDX3Y DEFA5 DEFB1 DIO1 DIPK1A DLK1 DNAJA1 DNAJB1 DNAJB4 DPM3 DPYSL2 DUSP6 DYNC1I1 EGFR EIF1AY EIF3M EIF4B EIF5A ELF5 EMP1 ENPEP ENTPD3
EPB41L3 EPB41L4B EPHX1 EPN2 EPRS1 ERAP1 ERBB4 ESR1 ETV1 F12 FABP4 FABP7 FADS1 FAP FAR2 FBXL12 FBXO21 FILIP1L FKBP11 FLG FOLR1 FOSB FSTL1 FUCA1 FXYD2
G0S2 GALNT3 GAS1 GATA3 GATM GCLC GCLM GLDC GNAI1 GNAS GOLM1 GPNMB GPRC5B GPX2 GPX3 GRB14 GSAP GSE1 GSR GSTA1 GSTT1 GTF2H5 GULP1 H1-0 H2AC6
HAT1 HES1 HHEX HMGA1 HMGCS1 HMGN3 HNRNPAB HPCAL1 HS3ST2 HSD17B12 HSPA1A HSPA5 HSPA6 HSPB8 ID4 IFI27 IFI44 IFI44L IGFBP1 IGFBP4 IL13RA2 IL7R IPO7 IRS2 ISG15
ITGA10 ITGA3 ITGAE ITGAM ITGB4 ITGB5 ITGBL1 ITM2A JCHAIN JMJD6 KANK1 KCNS3 KCTD14 KDM3A KDM5D KDR KLHDC2 KLHL23 KRT13 LAMA2 LAPTM4B LDLRAP1 LIMCH1 LSM1 LSM7
LUM LYPLA1 MACF1 MAF MAN1C1 MAP4K4 MAP7 MAPK1IP1L MAPT MARCKS MATN2 MB MBOAT7 MCAM ME1 MEF2C MEGF9 MERTK MGLL MGST2 MIA MICA MICB MLLT11 MMP13
MMP14 MMP9 MPZL2 MRPL33 MS4A4A MSX1 MUC5B MXI1 NAMPT NBL1 NBR1 NCAM1 NDNF NDUFB2 NEAT1 NFATC3 NID1 NQO1 NT5DC2 NT5E NXN NYNRIN OLFM4 P4HB PCDH9
PCMTD2 PCP4 PDLIM2 PDLIM4 PDZK1 PEG3 PF4 PGBD5 PHB2 PHLDA1 PHLDA2 PIK3R1 PIP PIR PKP1 PLAU PLCB1 PLEKHA5 PLEKHB1 PLIN2 PLK2 PLTP PLXNA1 PMAIP1 PNKP
PNMA2 PODXL POR PPBP PPFIBP1 PPOX PPP1R3C PRDX1 PRKCB PRR5L PRRX1 PSCA PSMA3 PSMC2 PSMD6 PTRH2 PYGB QPRT RAB25 RAB27B RAB2A RAD51AP1 RAI2 RAMP1 RBX1
RCAN2 RECQL REG1A REG1B REG3A RHOB RHOBTB3 RNF128 RNF167 RPL22 RPL37A RPS4Y1 S100A8 SCAND1 SCGB2A1 SDC1 SDC2 SEC62 SEM1 SEMA3C SERPINA6 SERPINB4 SERPINE2 SFN SIRT3
SKAP2 SLC17A2 SLC19A2 SLC1A1 SLC1A4 SLC25A13 SLC25A36 SLC30A1 SLC31A1 SLC38A1 SLC39A8 SLC43A3 SLC52A2 SLC5A3 SLC6A15 SLC7A11 SLPI SMARCD3 SOD2 SORBS2 SORBS3 SOX4 SPG11 SPP1 SPRY2
SPTSSA SQOR SRI SRP19 SRPX ST3GAL6 STAR STAT4 STX1A SUSD4 TACSTD2 TAF1D TBX3 TDG TDO2 TENT5A TFAP2B TFDP2 TGFB1I1 TGFBI THBS4 TIMP3 TIPARP TLCD3A TLR4
TM4SF1 TM9SF3 TMEM135 TMEM176A TMEM47 TNFRSF25 TNFSF10 TNIK TNNT1 TNS3 TP53 TPD52 TPD52L1 TPP1 TRIM16 TRIM24 TTR TXNIP UBE2E3 UBE2S UFD1 UGT2B15 UPK1A UQCR10 VAMP8
VCAN VLDLR WDR13 WDR45 WFDC1 WFDC2 WSB2 XBP1 XIST XPNPEP1 XYLT1 YBX3 YWHAE ZEB1 ZNF652 ZW10

Set: PIK3CA.PIK3CB.PIK3CD.PIK3CG CPC014 A375 6H:BRD-K52911425-001-01-5:10
